Organism: Homo sapiens
Source: Harmonizome dataset CMAP Signatures of Differentially Expressed Genes for Small Molecules
Set type: small molecule perturbation
Association: gene-small molecule associations by differential expression of gene following small molecule perturbation
Measurement: gene expression by microarray

Increased expression (100):
- ADGRL1 (adhesion G protein-coupled receptor L1)
- APOE (apolipoprotein E)
- ARNT (aryl hydrocarbon receptor nuclear translocator)
- ARTN (artemin)
- AURKA (aurora kinase A)
- BAHCC1 (BAH domain and coiled-coil containing 1)
- CAMK2G (calcium/calmodulin dependent protein kinase II gamma)
- CAPRIN2 (caprin family member 2)
- CASP2 (caspase 2)
- CCDC186 (coiled-coil domain containing 186)
- CDA (cytidine deaminase)
- CLCN6 (Cl-/H+ antiporter 6)
- CLEC11A (C-type lectin domain containing 11A)
- CREB1 (cAMP responsive element binding protein 1)
- CXCR2 (C-X-C motif chemokine receptor 2)
- CYP2B7P (cytochrome P450 family 2 subfamily B member 7, pseudogene)
- DNAJB12 (DnaJ heat shock protein family (Hsp40) member B12)
- EGFL7 (EGF like domain multiple 7)
- EGR4 (early growth response 4)
- ELK3 (ETS transcription factor ELK3)
- FAM120C (family with sequence similarity 120 member C)
- FBXL2 (F-box and leucine rich repeat protein 2)
- FER (FER tyrosine kinase)
- FKBP10 (FKBP prolyl isomerase 10)
- FLJ21369
- FMO4 (flavin containing dimethylaniline monoxygenase 4)
- FOXO1 (forkhead box O1)
- FRK (fyn related Src family tyrosine kinase)
- GEMIN8 (gem nuclear organelle associated protein 8)
- GIT1 (GIT ArfGAP 1)
- GPC4 (glypican 4)
- GRIK5 (glutamate ionotropic receptor kainate type subunit 5)
- GRM8 (glutamate metabotropic receptor 8)
- HLA-C (major histocompatibility complex, class I, C)
- HR (HR lysine demethylase and nuclear receptor corepressor)
- IFT27 (intraflagellar transport 27)
- IFT38 (intraflagellar transport 38)
- IGL (immunoglobulin lambda locus)
- IKZF1 (IKAROS family zinc finger 1)
- IL11 (interleukin 11)
- IRS2 (insulin receptor substrate 2)
- ITGB5 (integrin subunit beta 5)
- KCNJ15 (potassium inwardly rectifying channel subfamily J member 15)
- KIAA0319L (KIAA0319 like)
- KMT5A (lysine methyltransferase 5A)
- KRT38 (keratin 38)
- LRRC14 (leucine rich repeat containing 14)
- MAP2K7 (mitogen-activated protein kinase kinase 7)
- MAP3K6 (mitogen-activated protein kinase kinase kinase 6)
- MCM3AP (minichromosome maintenance complex component 3 associated protein)
- MCOLN1 (mucolipin TRP cation channel 1)
- MEGF9 (multiple EGF like domains 9)
- NCOR2 (nuclear receptor corepressor 2)
- NDOR1 (NADPH dependent diflavin oxidoreductase 1)
- NEK9 (NIMA related kinase 9)
- NEUROD4 (neuronal differentiation 4)
- NF1 (neurofibromin 1)
- NME5 (NME/NM23 family member 5)
- NR2F1 (nuclear receptor subfamily 2 group F member 1)
- PCDHGA3 (protocadherin gamma subfamily A, 3)
- PCNX1 (pecanex 1)
- PDE4B (phosphodiesterase 4B)
- PDE4DIP (phosphodiesterase 4D interacting protein)
- PDPR (pyruvate dehydrogenase phosphatase regulatory subunit)
- PLEKHF1 (pleckstrin homology and FYVE domain containing 1)
- PLXNA3 (plexin A3)
- PRB4 (proline rich protein BstNI subfamily 4)
- PRPH (peripherin)
- PVR (PVR cell adhesion molecule)
- PXN (paxillin)
- RAB11B (RAB11B, member RAS oncogene family)
- RAB33A (RAB33A, member RAS oncogene family)
- RASAL2 (RAS protein activator like 2)
- RCN3 (reticulocalbin 3)
- RGS12 (regulator of G protein signaling 12)
- RIPOR1 (RHO family interacting cell polarization regulator 1)
- RND1 (Rho family GTPase 1)
- RPL23AP32 (ribosomal protein L23a pseudogene 32)
- RPL7 (ribosomal protein L7)
- RPS3A (ribosomal protein S3A)
- RSU1 (Ras suppressor protein 1)
- SH3BP2 (SH3 domain binding protein 2)
- SOX9 (SRY-box transcription factor 9)
- SPRR2B (small proline rich protein 2B)
- STMN1 (stathmin 1)
- STMN4 (stathmin 4)
- TLE1 (TLE family member 1, transcriptional corepressor)
- TMEM212 (transmembrane protein 212)
- TNFRSF25 (TNF receptor superfamily member 25)
- TNK1 (tyrosine kinase non receptor 1)
- TP63 (tumor protein p63)
- TRIM62 (tripartite motif containing 62)
- TSPAN9 (tetraspanin 9)
- USB1 (U6 snRNA biogenesis phosphodiesterase 1)
- WSB1 (WD repeat and SOCS box containing 1)
- ZKSCAN5 (zinc finger with KRAB and SCAN domains 5)
- ZNF350 (zinc finger protein 350)
- ZNF500 (zinc finger protein 500)
- ZSCAN32 (zinc finger and SCAN domain containing 32)
- ZZEF1 (zinc finger ZZ-type and EF-hand domain containing 1)

Decreased expression (100):
PPP4R3B, ITPKB, SOWAHC, ZSCAN31, SLC67A1, KIAA0513, EFNA3, ATAD3A, HOXC10, RECQL4, PCDHB3, DNALI1, TWF2, ANKRD36, ECHDC2, KLF3, SEMA4A, NT5DC3, PPP1R3C, NBEAL2, MXD3, LRRC37A2, MAFB, MMP15, LAMB3,
OR7E156P, LNPEP, NEK11, TUT1, STX1A, SP1, DIP2A, NDE1, RETREG1, PGP, POLR3D, CLUHP3, XRCC3, ZNF510, MFSD11, HGSNAT, CGA, KLHL25, TMEM120B, ENO2, MED18, ULBP2, HPS6, USP6NL, GPC3,
PTPRE, ERO1A, MKLN1, FLJ11710, CBX7, ASAP1-IT1, GBP2, NUDT13, LSM14B, TANC2, XPNPEP3, CLN6, KCNK15, ZNF227, WDR44, ZNF571, AP1S1, TRIM5, NPFFR1, AP1G2, ZXDC, ZBED1, IFITM1, LOC202181, GUSBP3,
SMPDL3B, INTS14, FAAP24, NEAT1, SLC8B1, GAN, TRIM25, KDM5C, ONECUT2, TARP, INCENP, NES, NRGN, LAMA3, HP1BP3, KDM8, DHX35, ZNF16, ZNF141, KCNMB4, VASH1, TMEM51, ZNF862, IFI6, NUP62CL

Gene set: alcuronium chloride-7345
